Gene list: GSE236262_2_v_3_trim28_mouse
Species: Mus musculus (genes given as human orthologs)
Database: Harmonizome dataset RummaGEO Gene Perturbation Signatures
Description: wild type plantaris muscle mte vs trim28 mko plantaris muscle knockout mte (RummaGEO, )
Study: GSE236262
Link: https://rummageo.com/term-search?q=GSE236262
Set type: gene perturbation
Association: gene-gene perturbation associations by differential expression of genes across RNA-seq samples from NCBI GEO
Measurement: gene expression by RNA-seq

Increased expression (19):
ACOX2, CASQ2, CEP120, CIB2, ESR1, GSTO1, IGDCC4, INCA1, MIGA1, PREPL, RAB15, RIOK2, SLC1A1, SRPK3, SYPL2, TARS3, TRIM16, TRIM35, TSPAN13
